Zscan4 Transient Burst Heterochromatin GSE51682 1
Mus musculus, Enrichr library RNAseq Automatic GEO Signatures Mouse

Study: GSE51682
Set type: genes differentially expressed between conditions of a GEO RNA-seq study

Up-regulated or higher (250):
Alyreffm14, Idi1-ps4, Gm13498, Gm4782, Pramel11, Gm13228, Alyreffm2, Tmem72, Eif1ad19, Ccser1, AC123873.1, AC244694.1, Obox4-ps21, Gm7957, Gm18765, Eif1ad3, Cacna1s, Eif1ad11, Gm8038, AC133103.1, Obox4-ps19, Tdpoz4, Gm21033, Gm5660, Ubtfl1,
Zscan4a, Arl4d, Inpp4b, Tktl2, Tdpoz3, Pglyrp1, Gm5989, Rxra, AC132444.4, Nelfa, Pramel16, Pramel19, Eif4a3l1, Neto2, Eif1ad10, Dux, Antxr1, Pdgfrl, Arhgap8, Hmgn3, Prex2, Or1e1c, Tcstv2b, Pramel41, GM21293,
Papss1, Gm38153, Nat8f2, Msantd5f2, Kdm4dl, Or10ad1c, Gm11543, Gm16332, Trim75, Gm16478, Pramel18, Zscan4d, Ighv3-3, Lonrf3, AF067063, Gm8723, BB287469, Eif1ad13, Gm9131, Zfp352, Gm9113, Rfpl4b, Epm2a, Sp110-ps1, Gm5576,
AC133103.6, Tcstv6a, Gm8701, Usp17lc, Pramel52-ps, Gm21035, Pramel3c, Gm17895, Sp140, Spopfm2, Gm21698, Arsk, Popdc3, Fgf1, Gm5117, Glrx2, Eif4a3l2, Ercc4, Msantd5f3, Hspa1b, Obox4-ps20, Gm12790, RP24-351P7.8, Pramel17, Pcdhga1,
Alyreffm17, Tmc5, Lrrn4, Duxf3, Eif1ad6, Gm11546, Gm4971, Obox4-ps27, BC147527, Dcdc2c, Gm9245, Zcchc17, Usp17lb, Zfp353-ps, Tmem212, Kat2b-ps, Zfp560, Ankrd22, Pramel49, Sp140l2, Tcstv3, BC080695, Amd-ps3, Zswim5, Tcstv5a,
Eif1ad5, Pramel54, BC061212, AC163611.1, Cwc22rt7, Gm21036, Slc16a6, Alyreffm3, Zfp809, Or6c217, Tdpoz8, Igfbp3, Pramel36, Eif1ad8, Eif1ad18, Pdlim3, Eif1ad15, Ctr9, Arhgef26, Ift70b, RP24-370L8.4, Dhtkd1, Tnfrsf22, Pramel50, Rpia,
5031410I06Rik, Gm8711, AA623943, Ddr2, Dnah7c, Zscan4f, AF067061, Slfn2, Gm21542, Fbxo15, RP23-413O13.1, 4930579F01Rik, Tacr3, Esp24, Gm7627, Vmn2r94, Spz1, Usp17la, Bex6, Alyreffm15, Alyreffm4, Pramel31, Mgll, Cwc22rt1, Gm12183,
Sp110, Gm7104, Mplkipl1, Alyreffm13, Gm5939, Alyreffm16, Cdc5lrt6, Duxbl1, Gm5699, Eif1ad4, Gm5541, Abcb5, Gm13360, Lmx1a, Ddit4l, Gm17611, Cdc5lrt5, Ccl3, Cwc22rt2, Prkch, Gm11984, Scamp1, Slc25a20, Obox4-ps28, AC133095.1,
Ctf2, Spopfm1, Cwc22rt6, Cwc22, Tdpoz9, Eif1ad7, Scml2, AC132444.2, Snai3, P4ha2, Cdc5lrt9, Usp26, Gm10653, Spesp1, Zscan4b, Lgals4, Pramel40, Atpsckmt, Gm21037, Mdga2, Gm5837, Limch1, Prkcq, AC125149.3, Fundc1,
Zscan4c, Tmem92, Zscan4e, Gm6189, Stk32c, AC133095.2, Eif1ad14, Tcstv2c, Tbc1d12, Gm14895, Gm9361, Arg2, Spopfm3, Nfam1, Usp17le, Cwc22rt5, Cwc22rt4, Gm13057, Fam124a, Qng1, Usp17ld, Gabra1, Tcstv1a, Speer4e1, AC168977.1

Down-regulated or lower (250):
Etv5, Slc35f5, Creld1, Pltp, Dusp6, Ablim1, Scd1, Fzd7, Gpr137b, Tst, Ppfibp2, Slc7a7, Lsr, Acss1, H2bc3, Utf1, Socs2, H2ac4, Ifitm1, H2bc15, H2af-ps2, Plin3, Lrrc34, Slc5a11, Gadd45a,
Ddit3, Adarb2, Sars1, Gm2a, Hmga1, Arhgap45, Liph, Ech1, Gnpda1, Palm, Tamalin, Matn3, Chd3, Pclaf, Tnnt1, Tmem120a, Psmb10, Lifr, Otx2, H2bc8, Septin1, H2ac7, Cnpy1, Aldh1l1, Ppt2,
Epdr1, H1f5, Adam19, Ntn1, Dpp7, Amhr2, Akip1, Cltb, Txndc12, Vsig10, Pycard, Sh2d5, H2-DMb1, Cnih4, Ptges3-ps, Nhs, Syk, Timp1, Cnn2, Fabp3, Xndc1, Capn2, Sirt3, Cldn4, Hsd17b10,
Mrps16, Scarb2, Tead4, Hopx, Rragd, Jak3, Urah, Lrrc2, Cldn7, Sccpdh, Tead2, Smagp, AI413582, Hmces, Mindy1, Dhrs7, Ap1m2, Nudt3, Acap1, Ephb4, Trim2, Pla2g7, Csrp1, Pdzd4, Etv4,
Tgm2, AI467606, Ifnar2, Siva1, Rab31, Cdk2, Klf15, Rhoc, Bbc3, Nkx6-3, Kdelr3, Gbx2, Alyref, Zmynd10, Syngr1, Gabarap, Mcf2l, Pde1b, Mycn, Enpp3, Neu1, Anp32a, Gm2174, Pmel, Arl6ip5,
Litaf, H2ac6, H2bc22, Kat2b, Jund, Ier2, Pipox, Neurod1, Acot13, Dmrt1, Rab3il1, Ldhb, Gtpbp6, Slc7a3, Inhbb, Tyro3, Mras, Sco2, Crb3, Thoc7, Dvl2, E2f2, Srxn1, Rp9, Gsr,
Nmral1, Junb, Serpinh1, Thap3, Mpdu1, Ppm1j, Socs3, Syce2, Vat1, Sdhb, Sulf1, Mcam, Csnk1e, Slc25a19, Nectin2, Ahnak2, H1f3, Palm3, Bcat2, Irf2bp2, Cd63, Lsm4, H2ac25, Sft2d2, Gna14,
Gm6501, Aspg, Dpys, Patl2, Nrp2, Cyba, H2bc7, Hpn, Morc1, Snx8, Gmnn, Ephx2, Dkk3, Wsb2, Pakap, Lars2, Hexa, Myh14, Mnd1, Cd59b, Myb, Ugdh, Tjp3, Mtss1, Armcx1,
Tcf19, N4bp3, Syne4, Dnajc22, Ralb, Tpm4, Trh, Uap1l1, Zbtb12, Polr1h, Ifi30, Ubald2, Tbc1d13, Asb1, Apela, Ctsa, H2ac8, Bmf, Ubl3, H2ac18, Lin28a, Ntan1, St6galnac6, Mpst, Trp53i11,
Prx, Rex1bd, Slc35f2, GM15662, Fkbp10, Gbe1, Smarcd3, Atp6v1g1, Dapp1, Pgrmc1, Dpy30, Arsa, Nfu1, Kbtbd11, Tpd52, Sigirr, Cadm4, Plk5, Grhl3, Blvrb, Gdf15, Gpx2, Mapkapk3, Cyria, Ccnd3
